Organism: Homo sapiens
Source: Enrichr library LINCS L1000 Chem Pert Consensus Sigs
Set type: genes differentially expressed after treatment with a drug or compound
Resource: https://maayanlab.cloud/sigcom-lincs/#/Download

Up-regulated or higher (242):
NBPF10, TRRAP, NOVA1, PCNA, BAZ2A, TXNRD1, USP7, DUS1L, NPTX1, WASL, CD151, MGLL, TPM2, TULP3, TBCD, EPB41L3, MYH10, TRAF3, SIRT3, ALOX15B, CD320, OPN3, RRBP1, KLK3, KLRK1,
TMT1A, CASP3, ACSL1, UCP2, COL4A2, SACS, CCDC86, TNK2, GOLM1, CUX1, CGA, SRRT, NR2F2, PRP4K, TMEM255A, NOL8, RUFY3, PNN, PALLD, NVL, IARS2, SDC3, USP47, KCTD3, RASL12,
STK10, TNC, BTBD3, HOXC10, PAXIP1, LPP, SRPK2, MACF1, TM7SF3, PRKD2, UGDH, POLR3E, LEPROT, NOTCH2NLA, ELAC2, SPOCK1, ZBTB16, DNAJC2, NKTR, LGALS3BP, BCLAF1, MICU2, SIK3, INPP5A, PCMTD2,
MPPED2, SMARCC2, TFPI2, GOLGA4, CEMIP2, THOC2, ESF1, NOTCH2, C1QA, EXOC7, KANK1, HSPA1A, CHD9, TACC2, LRP4, RAPGEF2, KLK2, DYNC1H1, RERE, TRIP6, SNTB2, TRIM14, VAMP1, HAUS3, GALNT2,
HOXC6, DDX3X, HSPB8, C2CD2, ANKRD11, ARID4B, KCNK3, ASPM, ACSL3, DST, TNFRSF10B, STUB1, RAB2A, NOP2, DEGS1, MTUS1, CENPF, KIF14, RBBP6, HNRNPR, TFB2M, AKR1C2, ARHGAP17, ATG9A, NCAPD3,
ARHGEF12, EIF4G1, EHD3, ATP2A2, NEFH, CRYBG1, KIF5B, EFR3A, JMJD6, SNAP25, NME3, PTCH1, AKR1C1, ARG2, SNX1, SCAF4, PLEKHA5, HMG20B, PNISR, TGFBI, MCM7, SLK, GOLGA8A, TUFM, RANBP2,
IGF1R, CCDC92, IFRD2, MYC, PPP1R1A, ZZEF1, GZMK, CYFIP2, SACM1L, FIS1, CLPX, PGGHG, NAA15, DLD, C1QB, RABEP2, ZC3HAV1, CLCN7, NXN, GTF3C1, GRIA2, SIX1, SPG7, SLTM, KMT5B,
PRKDC, NPIPA1, GNAS, DNM1L, NKG7, TRIO, PLCB4, FASTKD5, FBN2, TARP, SYNM, BASP1, MYCBP2, CXCL14, NFIB, BRD4, REXO2, LRIG1, PILRB, TSC2, PIK3C2B, ATP9A, APOD, VWF, UBAP2L,
RTN2, DPT, CXCL9, PPFIA1, SLC30A1, RELB, ENTPD4, INTS13, SNRNP70, MAEA, CXCL13, DLX2, LRP5, TMEM100, HERC1, SMTN, HEATR1, KMT2A, EIF5B, ADCY9, HIP1R, ATXN7, REV3L, RBM26, CCP110,
ACACA, BRD8, TMEM131L, NME4, CSGALNACT1, ADCY1, ACADVL, EIF3B, MXRA7, CCN2, FHL1, JAK1, PSMD2, SLC6A15, MET, PIKFYVE, C2CD5

Down-regulated or lower (242):
GSTO1, CLDN7, TAGLN2, ARHGAP15, RARRES1, IRF6, TSPAN8, GPR183, ATF3, CTNND1, KLF2, ANG, LY96, UGT2B15, RSL24D1, PPP1R3C, SDC4, FLOT1, MAL, ACKR3, FOSL2, REEP5, RBP1, SLC2A3, FCGBP,
ALDH1A2, SPP1, ERGIC3, SPRR3, FAR2, SH3GLB1, GATA6, HILPDA, ACP1, EVI2A, S100A2, SELENBP1, IDO1, PMP22, FCGR2C, FKBP1B, MYLK, RPS5, LMO4, TUBB2A, PEA15, CA2, CPB1, SKAP2, KLF6,
P4HA1, EMX2, GALNT12, FXYD3, LAMP3, FCGR2B, CEACAM6, PI3, PECR, GSTZ1, ADD3, CRIP1, CXCL3, CDH1, RASGRP1, APOBEC3G, DEFB1, RPL36, WFDC2, MMP12, PLSCR3, PLA2G4A, PTGER4, TFRC, TMEM47,
DKK1, COX7A2L, CDC42, CD48, NEBL, CD86, TMEM45A, ADH5, CPA3, KCNJ2, F3, SLC38A2, GPR37, RTP4, F2RL1, HOPX, AKR7A2, LYN, GYPC, SERPINB1, TSC22D1, TPM4, PLAT, EZR, RAPGEF5,
DPH5, OAS2, E2F2, DRC9, RGS4, BAMBI, CLCA4, PDP1, DCT, SCGB2A1, HBB, RMND1, FABP1, S100A7, CSNK2B, SPINK1, TOX3, PEG3, KRT6A, MS4A4A, CCNB1IP1, CD300A, CXCL8, RNF5, RAC2,
AK4, RNASE1, PCK2, MMP1, DDIT3, MAGEA3, RBM3, DLK1, TREM1, PKM, RAB21, JOSD1, GUK1, ANXA4, PAPSS1, ABCC5, PHOX2B, LSM2, CRYL1, FST, SSR3, DACH1, LGALS9, ACYP2, CDC20,
CHI3L1, JUP, FOLR1, SLC2A10, S100A14, CYCS, GDF15, MAB21L2, DMBT1, MUC16, CD52, ANXA11, SNAI2, CEMIP, FGFR3, UGT2B28, METRN, EREG, COMMD10, PENK, RNASE6, PGK1, FGGY, PIGP, ALCAM,
KRT19, SDC1, NCF2, PODXL, MYL12B, KRT5, STC1, SLC5A6, OLFM4, GCA, TFF3, EHF, TYRP1, AREG, CHAC1, GPI, CD69, SERPINB5, SET, KRT6B, SLC7A7, ZNF264, PADI2, EFCAB11, KRT13,
IVNS1ABP, BCL2A1, DUSP2, PROM1, LBH, ARPC5, MCTS1, ZNF652, ADH1C, CD200, ZNF331, ACTA2, PLSCR4, CSTA, GPX2, FTH1, ICAM3, NDRG2, RGS1, TGIF1, DOK5, CRABP1, TSC22D3, TRMT2B, MAFF,
AP1M2, IL1RN, CXCL2, CAPG, OXA1L, DDIT4, HDAC9, ESRP1, NDUFB5, THBS2, DCN, NENF, EPCAM, TOX, CLIC1, MRPS18B, CXCR4

Gene set: Cyclizine
